Organism: Homo sapiens
Source: Harmonizome dataset Tahoe Therapeutics Tahoe 100M Perturbation Atlas
Set type: drug perturbation
Association: gene-drug perturbation associations by differential expression of gene following drug perturbation
Measurement: gene expression by RNA-seq

Increased expression (100):
- HSP90B1 (heat shock protein 90 beta family member 1)
- TBC1D22A (TBC1 domain family member 22A)
- HSPA5 (heat shock protein family A (Hsp70) member 5)
- MYH9 (myosin heavy chain 9)
- H1-0 (H1.0 linker histone)
- TPT1 (tumor protein, translationally-controlled 1)
- MT2A (metallothionein 2A)
- DYNC1H1 (dynein cytoplasmic 1 heavy chain 1)
- NAMPT (nicotinamide phosphoribosyltransferase)
- MCTP1 (multiple C2 and transmembrane domain containing 1)
- PABPC1 (poly(A) binding protein cytoplasmic 1)
- ASPH (aspartate beta-hydroxylase)
- CAPZA2 (capping actin protein of muscle Z-line subunit alpha 2)
- PLEC (plectin)
- NGLY1 (N-glycanase 1)
- KDM3A (lysine demethylase 3A)
- RTN4 (reticulon 4)
- LOC112694756 (uncharaterized LOC112694756)
- MKI67 (marker of proliferation Ki-67)
- ANKRD10 (ankyrin repeat domain 10)
- PGK1 (phosphoglycerate kinase 1)
- MT1X (metallothionein 1X)
- APLP2 (amyloid beta precursor like protein 2)
- RPS3 (ribosomal protein S3)
- CAMTA1 (calmodulin binding transcription activator 1)
- AREG (amphiregulin)
- EXT1 (exostosin glycosyltransferase 1)
- STC1 (stanniocalcin 1)
- SLC6A6 (solute carrier family 6 member 6)
- IFNAR2 (interferon alpha and beta receptor subunit 2)
- SMAD3 (SMAD family member 3)
- HSP90AA1 (heat shock protein 90 alpha family class A member 1)
- NAP1L1 (nucleosome assembly protein 1 like 1)
- VOPP1 (VOPP1 WW domain binding protein)
- DTNA (dystrobrevin alpha)
- P4HA1 (prolyl 4-hydroxylase subunit alpha 1)
- ARGLU1 (arginine and glutamate rich 1)
- SHB (SH2 domain containing adaptor protein B)
- RPS24 (ribosomal protein S24)
- ARL6IP1 (ARL6 interacting reticulophagy regulator 1)
- PDIA4 (protein disulfide isomerase family A member 4)
- EIF4A2 (eukaryotic translation initiation factor 4A2)
- HSP90AB1 (heat shock protein 90 alpha family class B member 1)
- YBX3 (Y-box binding protein 3)
- PTGS2 (prostaglandin-endoperoxide synthase 2)
- CYP24A1 (cytochrome P450 family 24 subfamily A member 1)
- UBE2O (ubiquitin conjugating enzyme E2 O)
- BIRC3 (baculoviral IAP repeat containing 3)
- SPAG9 (sperm associated antigen 9)
- SLC38A1 (solute carrier family 38 member 1)
- APP (amyloid beta precursor protein)
- EPAS1 (endothelial PAS domain protein 1)
- CLU (clusterin)
- PTMA (prothymosin alpha)
- LAMC2 (laminin subunit gamma 2)
- CALM2 (calmodulin 2)
- PPP4R4 (protein phosphatase 4 regulatory subunit 4)
- RPL3 (ribosomal protein L3)
- IER3 (immediate early response 3)
- RAD51B (RAD51 paralog B)
- ZNF217 (zinc finger protein 217)
- UBR5 (ubiquitin protein ligase E3 component n-recognin 5)
- GPHN (gephyrin)
- RPL4 (ribosomal protein L4)
- RPS8 (ribosomal protein S8)
- KIAA1217 (KIAA1217)
- YWHAG (tyrosine 3-monooxygenase/tryptophan 5-monooxygenase activation protein gamma)
- DENND4A (DENN domain containing 4A)
- NDE1 (nudE neurodevelopment protein 1)
- CPNE4 (copine 4)
- SDC4 (syndecan 4)
- GPC6 (glypican 6)
- HNRNPU (heterogeneous nuclear ribonucleoprotein U)
- GPAT3 (glycerol-3-phosphate acyltransferase 3)
- STAT3 (signal transducer and activator of transcription 3)
- IGF1R (insulin like growth factor 1 receptor)
- CTTN (cortactin)
- PRELID2 (PRELI domain containing 2)
- GUK1 (guanylate kinase 1)
- PCNX2 (pecanex 2)
- ANKRD17 (ankyrin repeat domain 17)
- ZC3H12B (zinc finger CCCH-type containing 12B)
- ENSA (endosulfine alpha)
- RPLP0 (ribosomal protein lateral stalk subunit P0)
- TRAPPC9 (trafficking protein particle complex subunit 9)
- USP9X (ubiquitin specific peptidase 9 X-linked)
- IPO7 (importin 7)
- ARHGAP32 (Rho GTPase activating protein 32)
- NONO (non-POU domain containing octamer binding)
- RPS6 (ribosomal protein S6)
- UGGT2 (UDP-glucose glycoprotein glucosyltransferase 2)
- EEF2 (eukaryotic translation elongation factor 2)
- RRM2 (ribonucleotide reductase regulatory subunit M2)
- DNMBP (dynamin binding protein)
- PFKFB3 (6-phosphofructo-2-kinase/fructose-2,6-biphosphatase 3)
- BMERB1 (bMERB domain containing 1)
- ZBTB20 (zinc finger and BTB domain containing 20)
- SFTPA2 (surfactant protein A2)
- PJA2 (praja ring finger ubiquitin ligase 2)
- EIF4A1 (eukaryotic translation initiation factor 4A1)

Decreased expression (100):
ERO1A, GAPDH, FTH1, LMO7, CD55, GPRC5A, SEMA3C, EGFR, PTPRM, SLTM, OSMR, IGFBP3, LGALS12, GBE1, ARIH1, S100A10, SEC61G, ITGB1, EGR1, THSD4, RBPJ, PHLDB2, MYOF, SCEL, CEACAM6,
PDLIM5, INTS6, KMT2E, PKM, CAV1, NFKB1, FNDC3B, NDRG1, NR4A2, FHIP1A, WASF2, TMSB10, TJP1, DOCK5, MYO1E, CEACAM5, TMEM165, BRD2, SHANK2, TSC22D2, SRGAP1, PCBP2, PATJ, USP34, AKAP9,
GSK3B, SPCS2, RAPGEF2, NFKBIA, DDX17, MGST1, ASH1L, CREBBP, ABL2, MRPS6, RAB27B, MAP3K20, ANXA2, KRT7, BCAR3, RICTOR, CNOT1, LRP1B, CAV2, SAMD4A, POTEF, BRWD1, TPM4, SEC31A, GRB10,
PTPN12, VEGFC, ATP2B1, PAPOLA, ARRDC3, FTL, S100A11, PITPNC1, FBXO11, ARID2, ATP11A, CXCL8, HMGA1, RCOR1, SPDYA, HDLBP, NCOA2, TRIP12, ZNF638, ATF4, PARP14, COPA, TNS3, EIF1, PER2

Gene list: Panobinostat_NCI-H1573
Panobinostat perturbation in NCI-H1573 cell line (Tahoe Therapeutics)
